BRD-K02548315
Homo sapiens, Harmonizome dataset LINCS L1000 CMAP Chemical Perturbation Consensus Signatures

Set type: small molecule perturbation
Association: gene-small molecule associations by differential expression of gene following small molecule perturbation
Measurement: gene expression by L1000 assay

Increased expression (225):
RFK, CKS2, SLIRP, CYRIB, GOLT1B, CRYGC, DNAJC15, ELOC, MMD, EPM2A, SOHLH2, RMDN1, COMMD8, ALG5, TMEM33, PDE4D, BMAL1, GNG10, CMC2, ITGAE, CDK17, PPIC, COQ2, NDUFB1, ATP5F1E,
PIGH, SUB1, NTAQ1, XPA, FKBP3, ZFAND1, TMEM165, TRAPPC13, FASTKD3, THOC7, C1D, SNRPG, COX16, WWTR1, TANK, POP4, LACTB2, FERRY3, ACOT9, C1orf174, SNAP23, RLIG1, UCHL3, VTI1B, HPRT1,
SAR1B, POLE3, EGR2, POLR1F, CAMLG, PSMA3, ERH, KLF5, EOGT, PLGRKT, ATP5MC1, QKI, RECQL, RCN2, DEGS1, RPL26L1, MFNG, TIMM8B, CINP, ZNF226, COX7A2, IL2RA, MICU2, IFT25, ARPP19,
PSMA4, C5orf22, TMEM267, RHEBP1, RAB5IF, ATOX1, VAMP8, PHTF2, UTP11, ADAM29, CGRRF1, LYPLA1, TMEM106C, RPS29, GTF3A, CD58, PUS3, RPS6KA3, PMS2P3, ERG28, RAP1B, F2RL1, RPS14, MRPL33, ENY2,
EMC7, RABEPK, ERG, AIF1, RAB8B, SLC25A32, GPR45, TEX30, SKIC8, CHRNA10, APOO, OSGIN2, LINC02249, ETF1, ETNK1, C1GALT1C1, PDCL, EGR1, NSUN3, ATF1, PTS, GJA4, PRKAA1, METTL9, HOXA10,
WTAP, DSE, FAM162A, TIPIN, UEVLD, ZNF124, NXPE3, MAGEC2, PSME2, PAIP1, ZNF410, PSME1, CNIH4, EIF1AX, CREM, POLR1D, TMEM9B, ODR4, LIG4, GMNN, OSBPL8, IMPA1, SPX, COX5A, RAMP2,
GEMIN7, CASP4, UBA3, ZBTB25, PFDN4, ANOS1, RMI1, ATMIN, TTC33, DOCK4, GUCA1B, DCTPP1, PDLIM5, TRAPPC2L, TSPAN31, CRIPT, MCTS1, PMS2P5, ELP5, GLRX2, MRPL13, ZMPSTE24, TM2D1, IFNAR2, NDUFA3,
DMAC2L, HOXC4, DAZAP2, SLC37A1, PAK1IP1, STAM2, PKIA, CRYGA, RLN1, PHLDA2, ATP6V0A2, AMD1, RAP2C, NAMPT, RCHY1, FRMD4B, CCR8, GMFB, GLRX5, USP46, NDUFS6, SEC11A, TIGAR, ANAPC10, CADM1,
RWDD2A, DCK, TMA7, BBOF1, PON2, ITPKA, VPS26A, WIF1, CHMP2B, SNRPE, TSFM, ASNSD1, FRG1, LST1, RNF139, UBE2N, NRAS, CAPZA2, CD86, NPPA, PSMA6, TSPAN6, ZCCHC10, ARL2BP, CDH8

Decreased expression (223):
OR2W1, AARS1, HTATSF1, FOXE3, KDM1A, PRPF8, ADRA1D, KCNH2, NRXN3, TP53BP2, ATP1B4, NUCLEOLIN, SCUBE3, SART1, S100A7, LONP1, KLKB1, EIF4H, PPME1, NCOR1, C22orf46P, SF3B2, MARS1, KLF8, KPNA6,
GLRA1, SEC14L4, PPIL2, PADI4, GLG1, ZNF550, ABCF1, NDUFS2, ARHGEF10L, SUGP1, DRD3, HNRNPU, CARS1, SNRNP200, ERN1, MSL2, CNNM2, GBA1LP, OR2B6, IMMT, EIF6, H2BC5, CCHCR1, EIF4G1, COL1A2,
RDH16, USP47, CKAP5, UBR4, ARHGAP25, SH2D2A, TNPO3, ABTB2, CBX5, MLEC, IQSEC2, PSORS1C1, HTR5A, ZNF695, BAG6, VPS52, POU2F3, STEAP3, NBR1, AMT, PCK2, PPP6R3, LASP1, NOC2L, IGF2R,
HCFC1, MID1IP1, AATF, PLOD1, SON, ZNF154, PABPC4, LEFTY1, MMP20, PEF1, VCP, RIC3, MUSK, LRP5, NFE2L1, PI4KA, EEF2, CHD4, CKAP4, EP400, UPF1, AZGP1, INA, SAFB, ARHGAP35,
COL1A1, SLC38A10, FBXO4, DDX41, GOT2, CBS, MYO1C, PUM1, POLDIP3, NASP, PABPC1, EML2, ACO2, ARAP1, PPFIA1, DNMT1, CWC25, KIF2C, ZIC3, CEP250, CNOT1, DHX16, AKAP9, STARD5, MAP1B,
ACOT11, NONO, SCGB2A2, LOC730101, USP11, HNRNPM, RPS6KA6, ANKMY1, NSUN5, CLASP1, TMEM151B, RAD50, CDK5RAP3, MTA2, HS3ST3B1, TPR, ACIN1, LHPP, ARID1A, SUPT6H, RANGAP1, TPX2, COL6A1, ZC3H7B, TTLL1,
PTTG2, FLOT2, LRRC31, EIF4EBP1, KIF3B, SFSWAP, MOGS, GTPBP1, GRAP2, SPAG7, TROAP, TMEM97, GDNF, XKR8, FANCG, DZIP3, TXLNA, KIF4A, NCAPH, KDM8, SMARCAL1, INPPL1, TRAPPC12, TMEM214, PRPF6,
RNF2, PLAC1, PRSS12, GPKOW, GPLD1, ABLIM3, NUMA1, OTUB1, PHF3, GJB4, GAS6, LDLRAP1, ACADVL, TSC2, PPP1R10, SEC14L1P1, CTDNEP1, VPS39, SPECC1L, APP, MEN1, EPHX2, CXCR1, MMS19, CBX7,
ERCC1, FAM168B, DHX38, NFASC, SARS1, ZGPAT, STAMBPL1, FLII, MAP2K5, LARP4B, CYP26A1, JAK1, PPM1G, MPO, TEX41, MAN2A1, GSE1, C5, EIF2B5, CXXC1, ZCWPW1, MYOC, TCF20
